Organism: Homo sapiens
Source: Harmonizome dataset CMAP Signatures of Differentially Expressed Genes for Small Molecules
Set type: small molecule perturbation
Association: gene-small molecule associations by differential expression of gene following small molecule perturbation
Measurement: gene expression by microarray

Increased expression (97):
- ABCD1 (ATP binding cassette subfamily D member 1)
- ACAA2 (acetyl-CoA acyltransferase 2)
- ACKR5 (atypical chemokine receptor 5)
- AGER (advanced glycosylation end-product specific receptor)
- AGMAT (agmatinase (putative))
- AKAP8L (A-kinase anchoring protein 8 like)
- ALDOB (aldolase, fructose-bisphosphate B)
- AMPD1 (adenosine monophosphate deaminase 1)
- APAF1 (apoptotic peptidase activating factor 1)
- APOE (apolipoprotein E)
- ARHGEF12 (Rho guanine nucleotide exchange factor 12)
- ATAT1 (alpha tubulin acetyltransferase 1)
- ATP2B2 (ATPase plasma membrane Ca2+ transporting 2)
- BCL2L10 (BCL2 like 10)
- BGLAP (bone gamma-carboxyglutamate protein)
- C3 (complement C3)
- CASP10 (caspase 10)
- CATSPERZ (catsper channel auxiliary subunit zeta)
- CCPG1 (cell cycle progression 1)
- CD58 (CD58 molecule)
- CDKAL1 (CDKAL1 threonylcarbamoyladenosine tRNA methylthiotransferase)
- DCN (decorin)
- DIO2 (iodothyronine deiodinase 2)
- DMP1 (dentin matrix acidic phosphoprotein 1)
- DNAI2 (dynein axonemal intermediate chain 2)
- DNAJB12 (DnaJ heat shock protein family (Hsp40) member B12)
- DNAJB5 (DnaJ heat shock protein family (Hsp40) member B5)
- DOCK9 (dedicator of cytokinesis 9)
- EFR3B (EFR3 homolog B)
- ESR1 (estrogen receptor 1)
- FAM13C (family with sequence similarity 13 member C)
- FCMR (Fc mu receptor)
- FGFR1 (fibroblast growth factor receptor 1)
- FH (fumarate hydratase)
- FRMD4A (FERM domain containing 4A)
- GABBR2 (gamma-aminobutyric acid type B receptor subunit 2)
- GHRHR (growth hormone releasing hormone receptor)
- GK (glycerol kinase)
- GRM7 (glutamate metabotropic receptor 7)
- GSK3A (glycogen synthase kinase 3 alpha)
- H2BC17 (H2B clustered histone 17)
- HCRTR2 (hypocretin receptor 2)
- HERC5 (HECT and RLD domain containing E3 ubiquitin protein ligase 5)
- HIPK3 (homeodomain interacting protein kinase 3)
- IHH (Indian hedgehog signaling molecule)
- JMJD6 (jumonji domain containing 6, arginine demethylase and lysine hydroxylase)
- KANSL3 (KAT8 regulatory NSL complex subunit 3)
- KIR2DL1 (killer cell immunoglobulin like receptor, two Ig domains and long cytoplasmic tail 1)
- LARP7 (La ribonucleoprotein 7, transcriptional regulator)
- LDLRAD4 (low density lipoprotein receptor class A domain containing 4)
- LMNA (lamin A/C)
- LSP1 (lymphocyte specific protein 1)
- MAGEA5P (MAGE family member A5, pseudogene)
- MAN2A2 (mannosidase alpha class 2A member 2)
- MAP2K7 (mitogen-activated protein kinase kinase 7)
- MAPK10 (mitogen-activated protein kinase 10)
- MOGAT2 (monoacylglycerol O-acyltransferase 2)
- MR1 (major histocompatibility complex, class I-related)
- MTA1 (metastasis associated 1)
- MYL10 (myosin light chain 10)
- NELL2 (neural EGFL like 2)
- NFATC1 (nuclear factor of activated T cells 1)
- NPPA (natriuretic peptide A)
- OAZ3 (ornithine decarboxylase antizyme 3)
- OR1D2 (olfactory receptor family 1 subfamily D member 2)
- OXCT2 (3-oxoacid CoA-transferase 2)
- PLAG1 (PLAG1 zinc finger)
- PLAGL1 (PLAG1 like zinc finger 1)
- POU2F2 (POU class 2 homeobox 2)
- PPP1R14D (protein phosphatase 1 regulatory inhibitor subunit 14D)
- PRAMEF11 (PRAME family member 11)
- PRSS2 (serine protease 2)
- RAC2 (Rac family small GTPase 2)
- RBFOX1 (RNA binding fox-1 homolog 1)
- RHOBTB2 (Rho related BTB domain containing 2)
- RIMS3 (regulating synaptic membrane exocytosis 3)
- RMND5A (required for meiotic nuclear division 5 homolog A)
- RPS6KA2 (ribosomal protein S6 kinase A2)
- SAMD4A (sterile alpha motif domain containing 4A)
- SCARA3 (scavenger receptor class A member 3)
- SIPA1L1 (signal induced proliferation associated 1 like 1)
- SIRT5 (sirtuin 5)
- SIX3 (SIX homeobox 3)
- SLC24A1 (solute carrier family 24 member 1)
- SLCO2A1 (solute carrier organic anion transporter family member 2A1)
- SMAD6 (SMAD family member 6)
- SNCA (synuclein alpha)
- SOCS7 (suppressor of cytokine signaling 7)
- SORBS1 (sorbin and SH3 domain containing 1)
- TGFB2 (transforming growth factor beta 2)
- THPO (thrombopoietin)
- TLK1 (tousled like kinase 1)
- TMBIM1 (transmembrane BAX inhibitor motif containing 1)
- TMT1A (thiol methyltransferase 1A)
- WNT2B (Wnt family member 2B)
- ZNF384 (zinc finger protein 384)
- ZNF783 (zinc finger protein 783)

Decreased expression (98):
ABCA12, AFDN-DT, ARHGAP4, ASH1L, BTF3P11, C1orf54, CACNA1H, CAPG, CARD8, CASP3, CBLIF, CBR4, CCDC198, CD74, CES1, CFAP69, CHST11, CLSTN2, CNGB3, CNR2, CRYGC, CTNNBIP1, CYP4B1, DYSF, DZANK1,
EMID1, FADS2, FLT4, FURIN, GABRA2, GABRB2, GAMT, GEMIN8, GPC3, H2AC16, HLA-DMA, HMOX1, HNRNPA3P1, HOXC5, IFT140, IL15RA, IRAK4, KANSL1L, KIF13B, KLF7, KYAT1, LAX1, LDHB, LHX6, LIME1,
LMO2, LOC100286895, LYZ, MAB21L4, MATK, NIPAL2, NLGN1, OLFML2A, PDGFRL, PLEKHO2, PMCH, PROS1, QPCTL, RAB3IL1, RAD54L2, RAPSN, REM1, RNF121, RNF39, RNPEPL1, RPS6KA4, SAMD9, SECTM1, SLC26A2, SLC67A1-AS,
SNAPC2, SPIDR, STAB2, STX1A, TCTN1, TDRD1, THNSL1, TMEM212, TMEM254, TNS2, TRIM21, TUT1, UNC93B1, UPK2, VPS33A, VPS39, WDR62, ZBTB48, ZBTB6, ZNF250, ZNF480, ZNF668, ZNF696

Gene set: clofazimine-3239
